# Resistin-Like A-Dependent Antimicrobial Protection GSE108718 3

Organism: Mus musculus
Source: Enrichr library RNAseq Automatic GEO Signatures Mouse
Set type: genes differentially expressed between conditions of a GEO RNA-seq study

Up-regulated or higher (250):
1110002E22Rik, Aamdc, Abcc9, Acta1, Adcy2, Adss1, Agbl1, Agl, Ak1, Akap6, Akr1b10, Aldh1a1, Aldoa, Amot, Apobec2, Aqp4, Art1, Art5, Asb16, Asb18, Asb5, Asb8, Atp1b1, Atp1b2, Bin1,
Cacna1s, Cacna2d1, Cacnb1, Cacng1, Cacng6, Camk2a, Cand2, Cap2, Casq1, Castor2, Cav3, Ccng1, Cdc34, Cep85l, Cfl2, Chchd10, Chrdl2, Ckm, Clcn1, Clic5, Cmbl, Cmya5, Coro6, Cox6a2, Cpt1b,
Crhr2, Ctxn3, Cystm1, D830039M14Rik, Dcaf6, Des, Dhrs7c, Dnajc27, Dnase1l1, Dtna, DUSP13, Dym, Dynlt1b, Dyrk1b, Eef1a2, Egf, Egfl7, Eno3, Enpp4, Epdr1, Fam78a, Fer1l6, Fhl3, Filip1, Fitm1,
Fkbp3, Fsd2, Fxr1, Fxyd1, Gapdh, Gm14165, GM15440, Gm8199, Gm8730, Gm9625, Gm9821, Gmpr, Gyg1, Hacd1, Hhatl, Hrc, Itgb1bp2, Jph1, Jph2, Jsrp1, Kcna7, Kcnj12, Kif1b, Klhdc3, Klhl31,
Klhl40, Klhl41, Kpna3, Lbx1, Ldb3, Ldha, Lmod3, Lrrc14b, Lrrc39, Lynx1, Macrod1, Mapk12, Ebf3, Mapt, Mdga1, Mef2c, Mlf1, Mlip, Pfn2, mt-Nd5, mt-Nd6, Mybpc2, Myh4, Myh8, Myl1,
Mylpf, Myom1, Myot, Myoz1, Myoz3, Mypn, Ndrg2, Ndufa12, Neb, Neu2, Nexn, Oaz2, Osbpl6, Osgepl1, Pabpc4, Pacsin3, Pals2, Park7, Pdlim3, Pdlim7, Pgam2, Pgk1, Pgm2, Pitpnc1, Pitx2,
Pkia, Pkm, Plaat1, Plcl2, Plpp7, Popdc1, Popdc2, Ppm1j, Ppp1r3a, Ppp2r3a, Prkcq, Prkg1, Ptges3l, Pygm, Rab4a, Ramp1, Rasa4, Rasgrp3, Rbfox1, Rbm38, Rcsd1, Rilp, Rnf123, Rnf150, Rpl3l,
Rplp0-ps1, Rragd, Rtn2, Sacs, Schip1, Scn4a, Sec14l5, Selenow, Sema6c, Serpine2, Sgca, Sgcb, Sgcg, Sh3bgr, Shisa4, Six4, Slc25a4, Slc41a3, Slc8a3, Smco1, Smpx, Smtnl1, Smtnl2, Smyd1, Smyd2,
Sox17, Speg, Srl, Srpk3, Sspn, St3gal3, St3gal6, Stac3, Stau2, Stradb, Synm, Synpo2l, Sypl2, Tars3, Tbx15, Tbx3, Tcaim, Tcap, Tigar, Tln2, Tmem150a, Tmem182, Tmem233, Tmem38a, Tmem52,
Tmod1, Tmod4, Tnnc2, Tnni2, Tnnt3, Tpi1, Tpm1, Tpm2, Trdn, Trim54, Trim55, Trim63, Tspan13, Ttn, Tuba4a, Txlnb, Ubac1, Ugp2, Unc45b, Usp13, Vamp5, Vldlr, Wfdc1, Wsb2-ps, Xirp2

Down-regulated or lower (250):
Lgr4, Tfap2a, Flg, Sack1h, Myh11, Ccbe1, Fam180a, Macc1, Mkx, Pgap1, Peli1, Actn4, Egr3, Lrig3, Cyp2g1, Boc, Ctnnd2, Ccl19-ps4, Actn1, Plekhg3, Rnase2b, Plxna1, Fat1, Lratd1, Sec14l4,
Col18a1, Khsrp, Erbb2, Olfml2a, Tlr5, Cd9, Aspn, Klf13, Thsd1, Nherf1, Gzmc, Hif1a, Pla2g5, Lama3, Egr2, Gldn, Arhgap32, Ddit4, Gatm, Cdkl5, Nt5e, Ckb, Tmprss11e, Rcn1, Rcor1,
Alox12e, Hmcn1, Sdc1, Notch3, Sprr1a, Cyp26b1, Afdn, Myl9, Dsc2, Ism1, Rassf5, Grem1, Cers5, Cd3d, Mylk, Fgfr3, Serpinb6e, Gsdma, Cadm4, Pak4, Adgrl3, Adgra2, Aldh3b3, Rspo1, Matn2,
Mtmr12, Cldn8, Klk6, Slc6a17, Fam174b, Muc15, Coch, Fhdc1, Col16a1, Usp6nl, Sox9, Fam167a, Gpr153, Foxc1, Ezr, Ide, Sulf2, Itgb8, Plet1, Sh3rf1, Grip1, Afap1l2, Edil3, Osbpl3, Defb6,
Slc27a6, Sgms2, Nectin1, Sphkap, Plekha7, Col1a1, Cd44, Rab15, Shroom3, Sfrp1, Ptprf, Tes, Dgat2l6, Rbbp8, Fermt1, Rptn, Enpp2, Tcf12, Vdr, Slc46a2, Rassf9, Mid1, Mical2, Dkk3, Gadl1,
Cst6, Daam2, Hopx, Camsap3, Megf6, Col4a5, Efna5, Pdgfrl, Bmp2, Slc34a2, Btaf1, Trdc, Cxadr, Serpina3n, Apcdd1, Aqp3, Fgfr2, Acta2, Sec24d, Tagln, Nup188, Adgrl2, Gjb4, Patj, Kera,
Baz1a, Ovol1, Mfap4, Krt79, Atp2a2, Scd3, Vwa2, Fmn1, Dlg5, AIM1, Plp1, Calml3, Cwh43, Kcna6, Enc1, Jaml, Shank1, Ptn, St14, Slit2, Tcaf2, Nfe2l3, Tenm2, Aadacl4, Spint1,
Robo2, Krt75, Tpbg, Reep4, Sdk2, Esrp2, AI661453, Trgc1, Otulinl, Epcam, Nkd1, Cpz, Trim29, Tmem132c, Tcf7, Gfra3, Itga8, Tnmd, Ccl19, Il2rb, Pttg1, Sdr16c6, Flrt3, Phyhip, Klk8,
Lad1, Igfbp2, Lamc2, Postn, Ca12, Elovl7, Hspa4l, Krt6a, Runx2, Sema4g, Mamdc2, Tmem150c, Casz1, Klk7, Egfl6, Gpm6b, Plxnb1, Tmtc4, Csrp1, Golim4, Unc5b, Tgm5, Fosl2, Itgal, Mbp,
Acot1, Trp63, Gsdma3, Irx2, Cadm2, Actg2, Clec11a, Arhgef26, Mmp17, Ankrd50, Col27a1, Zfp185, Cd207, Enpp1, Grhl2, Sox10, Adcy1, Bspry, Ptprk, Dsg3, Gpr161, Src, Id2, Ptk7, Dsg2

Study: GSE108718
